LGR6 knockdown 96h HEPG2
Homo sapiens, Enrichr library L1000 Kinase and GPCR Perturbations

Set type: genes differentially expressed after knockdown, knockout, mutation or overexpression of the named gene
Resource: https://clue.io/

Up-regulated or higher (300):
ADAM28, ADAMTS6, ADAMTS8, ADARB2, ADCY9, ADGB, ADRB1, ALX3, ALX4, ANKRD36BP2, ANXA2P3, ARHGAP25, ARHGEF15, ARHGEF2, ASMTL-AS1, ATP1B2, ATP5PB, AVPR1A, BAZ1B, BBS10, BBS9, BCAS2, BLCAP, BRS3, BTN2A3P,
BTNL3, BTRC, C1orf115, C1orf21, C2CD3, CALML3, CARD14, CARF, CCDC15, CCDC30, CCDC40, CCNL2, CCNP, CCR5, CCRL2, CDH9, CFAP46, CHD2, CHGB, CHRNA6, CMKLR2, CNGB1, CNTNAP1, CNTNAP3B, COX7C,
CPEB1, CPLANE2, CRAT, CRYGD, CSDC2, CSF1, CTSG, CYP2D6, DAPK3, DBT, DDR1-DT, DGLUCY, DISC1, DLGAP1, DLGAP2, DMD, DNAH7, DNAJC28, DOC2A, EDA, EED, EFNA2, ELL, EMCN, EOLA2,
EPB41L4A-DT, EPHA3, F2RL2, FAM124B, FAT4, FBXO38, FBXO4, FBXW11, FDXR, FKBP1A, FKBPL, FN3K, FOCAD, FTO, GABRG2, GAL3ST4, GAS2L1, GDF15, GFOD2, GLI2, GNAI1, GOLGA2, GOLGA6A, GOT1, GPATCH2L,
GRIN1, GRIN2A, GRM5, GRM7, GUCY2D, H2BC21, H4C1, H4C6, H4C7, HBP1, HECTD4, HERC5, HES2, HEXIM1, HIGD1B, HOXB2, HOXD9, HRAS, HRH2, HRH4, HSD17B1, HTR2A, HYAL4, IDS, IFT54,
IFT56, IL3, IQCB1, IQCK, IQSEC2, IRF1, IRGQ, IZUMO4, KCNK15, KIF17, KLHL12, KLK5, KRT85, LAMC3, LIMA1, LINC00588, LMTK2, LOC100093698, LOC100130354, LOC284244, LOC646934, LOC647070, LRP2BP, LTB4R, LTF,
LY6G6E, LZTS1, MAGEB3, MAGEB4, MAGIX, MARCHF5, MAU2, MBL1P, MCAT, MCF2L-AS1, MCL1, MEAK7, MECP2, MED16, MERTK, MFAP2, MMP15, MRPL18, MRPL41, MTM1, MTNR1A, MTRF1, MYCNOS, MYCT1, MYO7B,
N4BP3, NAA35, NADSYN1, NARF, NCAM2, NCS1, NPC1, NPEPPS, NPY5R, NR2C1, NRDC, NUMA1, NUP214, OR1A2, OR6A2, OSBP, OVOL2, PBRM1, PCDHA10, PCDHGA3, PCDHGB5, PDGFB, PHEX, PKD1L1-AS1, PLIN2,
POFUT2, POMT2, POU3F2, PRDM13, PRDM16, PREX2, PRKCE, PRPH2, PSMD12, PSTPIP1, PTK2B, PTPN1, RAB30, RAD52, RALGDS, RBFA, RBM5, REPS2, RFX2, RFX3, RGS20, RIMBP2, RIMS2, RNFT1, ROBO4,
RPL19, RPL23A, RPL27A, RPL35A, RPL38, RPS10, RPS24, RPS2P45, RTF1, SATB2, SCYL2, SEMA7A, SHH, SIGLEC6, SIL1, SIX2, SLC1A3, SLC6A5, SOX18, SPAG7, SPIN2A, SPINT1, SPINT3, SPSB3, STXBP1,
STXBP5L, SUPT20H, SUV39H2, SYCE1L, SYNE1, SYPL1, SYT12, TADA2A, TCL1B, TECTA, TEP1, TEX14, TEX41, TIAM2, TM9SF4, TNNI3K, TRIM48, TRIP11, TRMT11, TUB, TUBA8, UBE2G1, UBL3, UCP3, UGT2B28,
USH2A, VAV1, VENTXP1, VPS53, WBP4, WNT1, WRNIP1, YTHDC2, ZBED4, ZBTB33, ZC2HC1C, ZCCHC14, ZFAND6, ZMYND8, ZNF205-AS1, ZNF225, ZNF235, ZNF264, ZNF276, ZNF324, ZNF493, ZNF571, ZNF606, ZNF695, ZSCAN5A

Down-regulated or lower (300):
AARS1, ABCF2, ACBD4, ADCY8, ADISSP, AIFM1, AKR1C2, AMBN, AMELY, ANXA13, AP1M2, APOL2, ARIH2, ARMC7, ASAP3, ASMT, ATP6V0C, ATP8B2, B4GALNT1, BECN1, BORCS6, BORCS8, BRD7P3, BRF1, BTF3,
BTNL2, BUB1, C13ORF41, C2orf72, CA5B, CACNA1I, CAPN11, CAPZB, CARD10, CCDC51, CCDC85B, CCNL1, CDC25A, CDK4, CDK5, CEACAM3, CELSR2, CELSR3, CENPB, CENPS, CER1, CHRNE, CNNM3, COPZ1, CPLX2,
CPN2, CSK, CST8, CT55, CTC1, CYC1, DDI2, DDR1, DGKA, DLG4, DNAJB12, E2F4, EBAG9, EEF1A1, EEF1AKMT2, EHMT2, EIF2AK1, EIF3B, EMILIN2, ENTPD2, EPB41L1, ERCC8, EXTL3, FAAP100, FAM182B,
FAT1, FBXO41, FBXO9, FERMT1, FETUB, FUT5, FUT7, GAB1, GABRA6, GCFC2, GFER, GIPC2, GLRA1, GLS2, GMEB1, GNB1L, GRIK5, H2AX, HCFC1, HDAC3, HGH1, HIGD2A, HSPA9, HTR6, IGHA1,
IGHG1, IGHV5-78, IGLL1, IL1RAP, IL2, IL4, INO80B, INTS12, ISG20L2, ITPK1, IVL, JADE2, KAT6A, KBTBD4, KCNA4, KCNJ6, KCNQ4, KEL, KIAA1661, KIR2DL1, KLHDC3, KRT23, KRT3, KSR1, LAMA1,
LINC00312, LOC100129648, LOC100507619, LOC441601, LOC730101, LPCAT3, LRP1, LRRC41, LRRN2, LSM12, LYPLA2, LYPLA2P1, MAGEA8, MAP3K10, MAP6D1, MAPKAPK3, MCM6, MDFI, MGAT3, MGAT4C, MLL4, MLST8, MMACHC, MORC1, MSH6,
MSRB1, MTHFR, MTMR8, MUTYH, MVK, MYOG, NAA80, NAGLU, NAT10, NCAPH2, NFX1, NIN, NME1, NME4, NMRK2, NOL8, NOTCH3, NPHS1, NPRL3, NUCLEOLIN, NUDT18, NUDT7, NUP107, OGFOD2, OR2H2,
OR7C1, OR7C2, OSBPL10, OSBPL8, OTUD7B, OXCT2, PACC1, PACS2, PAX5, PCBD1, PCBP3, PCSK7, PDIA4, PDZD7, PGAM1, PHF20L1, PIGC, PIMREG, PLCE1, PLD1, PLK4, POLG, POLR1HASP, POMC, POU2F2,
PPIA, PPIL2, PPP4R2, PRDM11, PRDM14, PRIM1, PRKY, PRMT2, PRPSAP2, PSD4, PSMB5, PTPRM, PUM2, PZP, RAD54B, RECQL5, RERGL, RIMS3, RNF187, RPIA, RPL13A, RPL23AP53, RPL30, RPL7, RPL7A,
RPLP1, RPN1, RPS19, RPS29, RPS6, RPS6KC1, SARDH, SARS2, SBSPON, SCARB1, SDC1, SDHB, SENP2, SERPINA10, SFI1, SH2B1, SH3TC2, SIRT5, SLC11A2, SLC18A1, SLC22A1, SLC37A4, SLC48A1, SLC67A2, SLC8B1,
SMARCC1, SMARCD1, SND1, SNRPA1, SNTB2, SOX30, SPDL1, SPR, SSX5, STARD7, STK11, STMN1, SYT13, SZRD1, TASL, TBC1D10B, TBL2, TEX10, THTPA, TIMM8A, TM7SF3, TMPO, TMSB10, TOP3A, TP53,
TP53TG5, TRMO, TRMT2B, TRMT61A, TSR3, TTF1, TYRO3, UBAP2, UCHL5, UPK3A, USP5, WDR4, WDR6, WFDC8, XBP1, XYLB, ZMIZ2, ZMYND11, ZNF253, ZNF510, ZNF536, ZNF551, ZNF562, ZNF613, ZNF639
